Ramatroban
Homo sapiens, Enrichr library LINCS L1000 Chem Pert Consensus Sigs

Set type: genes differentially expressed after treatment with a drug or compound
Resource: https://maayanlab.cloud/sigcom-lincs/#/Download

Up-regulated or higher (249):
PSMD11, CD93, TP53, KLF10, GIMAP6, CHPT1, SLAMF7, GNAS, KPNA2, CFAP298, CXCL14, TSPYL5, NFIB, ECI2, FAIM, RBP1, TENT5C, BID, GLDC, MT1F, GLIPR1, ADD3, A2M, MYO1B, CYTIP,
COL9A3, ITGA6, ITM2A, TNFAIP6, PGD, CFI, RAB31, CLIC2, TNC, FCGRT, RBL2, BDH2, RAPGEF2, MAST4, GATM, SIRPA, LY6D, DHRS11, LSP1, ACLY, RPS26, GLUL, REG3A, PAN2, APBB2,
AUTS2, NOP56, BCL2A1, MAGEA3, YWHAB, POLR3E, GSPT1, STATH, ATP1A1, CASP10, SERPINB6, LY96, ANO1, RNASE1, FOXG1, TBL1XR1, MSX1, PMEPA1, LMO2, TMT1A, CHMP6, ID1, COL1A2, HLA-DRA, C1QBP,
FSCN1, MEF2C, MERTK, SOX11, BAZ1A, CKS2, JMJD6, PEBP1, FAM13A, PLTP, SELENBP1, FGFR3, HMGB2, RCBTB2, SCYL2, KCTD12, SEC14L1, LAMC2, HOMER1, PBX1, DUSP6, C5AR1, GJA4, KYNU, MMP3,
CRIP1, CD74, LAPTM4B, TPPP3, COG7, ALDOB, ZNF586, NTRK2, VCAN, GREM1, MGP, STC1, CD44, HSPD1, SDC2, MT1G, HNRNPD, AQP1, SCRG1, CCT6A, NPL, RBMX, CNOT4, DEFB1, IGFBP5,
RARRES1, HOXC6, FLI1, TACSTD2, LRRFIP1, CENPE, SFRP1, CD300A, BEX4, CD96, ARHGEF6, F2RL1, PI3, MMP12, COL6A2, FABP5, S100A9, ELL2, FASTKD5, TBC1D4, ALDH1A1, ADA2, KIAA0040, FAR2, TARBP1,
MRTFB, CLEC11A, TMEM204, HNRNPA2B1, PDE4B, PCNA, TCIM, ZBTB16, KCNN3, LYZ, KRT5, NDN, SFPQ, MT1X, FCGBP, RBBP8, NELL2, MT1E, DOK5, HAT1, TNFSF10, PDLIM4, MS4A4A, NIPSNAP2, ITGAE,
MAGEA12, CXCL8, NES, HSPH1, E2F2, HLA-DRB1, APOH, PLPBP, AGTR1, RRAGA, COXFA4L2, JCHAIN, CKAP4, ELK3, PSCA, MAFB, MXRA5, ACP5, FKBP5, ZC3H13, HMGB1, TRAM1, STAB1, ZSCAN18, FUBP1,
CX3CL1, LSM5, LY75, CAST, AP1S2, SPINT2, MAGEA6, FGG, DAXX, SLC39A4, NME4, PKP1, KRT15, RCAN1, AQP3, IL2RG, RRS1, GSTA1, CXCL5, KRT13, USP10, STOM, REG1A, S100A7, S100A8,
ID4, SERPINA1, SIRT3, ARMCX2, PDZK1IP1, CSGALNACT1, ABCC1, THBD, CA12, DRC9, TFDP1, ARID1A, CXCL6, BGN, PAPSS1, GPR171, ZMIZ1, CD40, ID3, EFHC1, PAK1, PROM1, PLXNC1, EPHA3

Down-regulated or lower (245):
VAMP1, NEFH, MAP4K5, CNTNAP2, HOXB6, DNAJA3, BIK, SHB, LGALS1, ST6GALNAC2, TRIB3, IER2, TIMM9, COCH, CCN3, TSPAN15, NDRG4, OPTN, PAX6, PRDX2, NRIP1, BASP1, CDC34, PIGB, REEP1,
PKP2, MME, PHACTR2, CD320, TWIST1, MMP2, RBPMS, FBN2, GCH1, MN1, IFITM3, WDR7, FADS3, ADAP1, PTPRC, ANXA3, PTPRM, MICAL2, ACSL1, SLC38A1, NCAM1, GNA15, ATP6V1D, RALA, PIEZO2,
HSPA8, CD22, IL2RB, ANGPT1, FIS1, NPEPL1, HSD17B6, MAN2A1, SPP1, FBLN1, PTGDS, TRIM37, TRAPPC3, GAPDH, FAM13B, EDEM1, SNCG, HTRA1, CXCL13, SHTN1, RELN, FOXD1, BTG2, AKAP12, RTN2,
SEC24C, S100P, SUPV3L1, IFIT1, VPS4B, QSOX1, MRPS16, RAD51C, TNFRSF21, BMP4, MOSPD1, KIF1A, AP1M2, RHOBTB3, LGR5, MOAP1, SLC17A6, TXNDC9, SMYD3, PDIA3, SLC2A1, CRBN, MLPH, TIMP3, RAB3B,
STK26, CACNA1A, AKAP8, NR2F1, IFI6, SHOX2, GPRC5A, TNPO1, SIDT2, CDKN2A, AMIGO2, IKZF1, L1CAM, TSC22D1, ATP2B2, GATA6, CD177, TMEM158, STX7, LEP, ST6GALNAC5, LYST, TGFBI, MPPED2, GOLGA4,
DSC2, SNAP25, DSE, GMPR, ELOVL5, LHPP, LUM, CNPY3, ABHD4, STAC, WASHC4, TCTA, TENM1, OAS1, FADS2, CX3CR1, CDH18, ZFYVE26, SV2C, ARL8B, GOLM1, PHLDA2, VAV3, BCAR3, LPCAT1,
GDPD5, EXPH5, DRAM1, COL4A3, ADAM22, RGS2, GNAI1, ISG15, DNAJB2, SLC26A2, HBP1, STON1, PLEKHM1, AVPI1, FNBP1, STMN2, JUNB, CHGB, NDRG1, SC5D, IRF8, KRT18, CD19, TPSAB1, GAL,
LRPPRC, PPL, CTH, COL4A5, ELANE, CCNE1, NAMPT, IFIT2, MTCL1, ADO, SCG2, ORC1, AGPAT2, EPHB2, RAB32, MEST, STK39, ASS1, PRUNE2, DHDDS, HERPUD1, AOX1, SH3BGRL, LDOC1, CILP,
MYO6, AOC1, GLRB, FTH1, NRCAM, MEIS2, PCP4, NMT2, PEG10, LYN, DTX4, RELB, RCAN2, FXYD3, SEZ6L2, SECISBP2L, MYOF, HSD17B2, GSTT1, SRPK2, EXT1, DCN, PTGER4, PRL, EGFL6,
CGA, NUAK1, ELOVL4, RTN1, PTCH1, PRKACB, NMU, ABCC10, DBI, ADAM23, FZD2, VGLL3, ALDH1A3, NAV3, SPOCK1, CHST2, PGAM1, DHCR24, CEMIP, CHRNA3
